Organism: Homo sapiens
Source: Harmonizome dataset NIBR DRUG-seq U2OS MoA Box Gene Expression Profiles
Set type: drug perturbation
Association: gene-drug perturbation associations by differential expression of gene following drug perturbation
Measurement: gene expression by RNA-seq

Increased expression (749):
SLC3A2, SQSTM1, ATP6V0B, NFKBIA, FTL, CDPF1, RPL13A, RPL8, RACK1, NOP53, TMEM208, RPL18, CD163L1, AURKAIP1, SLC25A21, RPS2, RPS15, AVPI1, RCC1, SNU13, ADRM1, OSER1, TM4SF1, HIGD2A, UBE2C,
COX6B1, SERF2, SERTAD1, RPL35A, GPX4, MRPL13, BBC3, CXCL8, SH3BGRL3, SLC25A6, TBCB, NR4A2, ARL9, RPS19, RPL18A, BIRC5, TRMT112, GDF15, FBP1, EMILIN2, BUD31, RPL37A, PPP1R15A, RPL37, HGS,
RPL19, IL6, YDJC, TAGLN2, RPS18, TRIM28, MLF2, ITM2C, IMP4, MED10, RPL7A, VPS28, RAB4B, BOLA2B, LSM2, RPL28, LAMTOR5, NRBP1, SLC52A2, ATF4, TMEM52B, ATP6V0C, SOD2, RPL15, HNRNPA1,
IER5, SMOX, MAFF, LSM4, PQBP1, C8orf82, RBM8A, CTDNEP1, RPS10, PES1, BIRC3, SSNA1, PIM3, HLA-E, RPS5, RNF145, KLHL21, RPL4, MEPCE, CDK2AP2, PHLDA2, RPS9, PSMC4, ALKBH7, HSPA1A,
SIKE1, RELB, NHP2, COQ8A, RPL38, FST, RSL24D1, MMP13, CCL3, PPP1R14B, FTH1, TIMP1, SLC25A39, BUB3, YRDC, ATF3, MZT2A, UBXN6, ARL14, PPIF, PCID2, SYF2, ATP5F1B, POLR2F, VGF,
NME1-NME2, RPLP1, CARD19, YBX3, PHLDA3, DUSP12, MAFK, TAF10, SNRPC, POMZP3, C11orf24, CYTH2, ARF1, DCDC2C, PLK2, EIF5AL1, TNFAIP3, EMP3, SNX8, WDR45B, MAP2K3, UPP1, VAT1, TOM1, CORO7-PAM16,
HSPA8, CREBBP, SNRPD2, UBA52, ANKRD40, GNB1L, TOMM20, GRB2, MB, AEN, F2R, NR4A1, MCRIP1, BRD2, FRAT2, NNMT, POLR3H, GUK1, DGUOK, CDC20, CD44, NLE1, SDC4, RPL29, DPH2,
TMED3, SCAND1, ERH, BAG1, GABARAPL1, EIF3D, EI24, TFR2, GADD45A, AHSA1, LY6E, RPL31, RPS7, C8orf33, RAB1B, ARPC4-TTLL3, SRMS, SF3B4, CXCL3, RNASEK, FDX2, RPL14, EIF3K, CYB5D2, RHEBL1,
HDGF, CEBPD, COX5B, EIF4A3, CKS1B, POMGNT1, MYL12B, UBE2S, RPS27, IL24, GNG5, ZNF114, MAX, FXR2, PSMD3, NR1H2, EIF3L, GUCD1, BUD23, ELOA, RPS3, POLR3D, PLK3, TBC1D25, PRDX1,
UBE2Z, SLC35A2, ABL2, RNF227, SERTAD2, ZNF511, UFD1, AATF, EIF1, CCL3L1, ZMAT5, LTBR, RRP9, PFDN2, MXD4, ZNHIT1, PABPC4, COL11A2, PRELID1, FAU, SMIM29, SMARCB1, SYS1, HEBP2, NDUFA13,
IL23A, COX5A, PPAN-P2RY11, XAGE1A, DNAJB13, XAGE5, DDX39A, ILF2, HNRNPUL2, IMPDH2, EDF1, CCDC9, BTN3A3, PLEKHB2, MAP7D1, SLC39A9, EIF3F, PPP4R3A, TMEM147, TMED1, LUC7L, POLDIP3, DDIT3, SF3A1, COX6A1,
SPINK1, HSD17B10, CCDC12, TWNK, CDK7, DDX56, RBX1, SNF8, MAF1, INTS14, PELI2, AAMP, WBP2, CDT1, PHF5A, NABP2, MIURF, RPSA, DERL1, KLHL18, UBL7, DCTD, MADD, GSK3A, ANKRD37,
MRPS34, RNF167, PARVA, MAPK8, CPEB2, SELENOM, NOP16, COMMD5, RAB5C, EN2, NEDD4L, TNFAIP1, NRL, RABEPK, DNAJA1, IL4I1, SHISA5, RPL26, AUP1, GIT1, CYB5R3, MED6, EEF1A1, CTU1, NFKBIB,
OXSR1, ALG3, UQCRH, ATAD3B, KAT5, RPLP0, UFC1, ZFAND2B, RALY, GUCA1B, SCAMP2, ZIM3, KHSRP, RBM42, INPP5K, MON1A, MAZ, CCL26, DNAJC14, CKS2, URGCP-MRPS24, C11orf96, HDAC9, RPP21, SLC25A19,
CD81, NUPR1, RPL23, TXNL4B, N4BP3, TSC22D1, CBX4, CREB3L4, FOSB, GTPBP6, MRNIP, GSTP1, ZNF384, SYPL1, ATXN7L3, CLTB, RAB11A, DUSP2, PPT2, MZT2B, RNASEH2A, COX19, ANKRD13D, VMA22, DCAF12,
RPS11, RPS4X, BIK, TOMM22, ATP6V1F, PRELID3B, FAM241B, RPS17, ARMC7, RSRP1, LMAN2, IRAK2, NDUFC2, COASY, INO80B, CRYBG2, NELFCD, SCAF1, YJU2, BLOC1S1, FUBP1, RPL9, ESRRA, OTUB1, SNAPC2,
RPS6, COPRS, CCT4, NDUFAB1, ACIN1, CEBPB, RPS24, TMSB10, PIP4P1, ARC, PRMT5, TRAPPC10, LAMTOR1, STX3, DUSP14, USF2, HSPB8, BDKRB1, MTHFD2, TUSC1, BICDL1, CEP76, PLAUR, CCDC85B, TSSC4,
STIP1, MRPL4, NDUFS6, ZFAND2A, DUSP3, PSMB3, SMARCD2, MRPL18, SYNJ2, SGTA, EPHA2, PTHLH, LMO4, CORO1C, AHRR, FAM32A, DLL3, ANKRD11, KLF16, ATP5MC2, ZNF473, SAV1, STAG3, RND3, ING4,
NAA60, INAFM1, RNASEH1, RNASE1, UXT, RANGRF, CFAP58, RPL30, TMX2, TFIP11, RARB, RAD23A, SPG21, PTPRK, TNFAIP8L2-SCNM1, FKBP2, RPL22, PFN1, FKBP4, GPR176, PPP1R11, HNRNPF, CCNB1, PPP6R1, MRPL40,
VPS51, WDR74, GABARAP, PAM16, CCL4, SZRD1, KLF11, WHRN, CIB1, RIMKLB, NSUN5, NKX2-5, ZFYVE27, CCDC51, CSNK1E, SURF2, ADIPOR1, RPL41, WIPI2, PUF60, SFPQ, KIAA1191, HCFC2, AXIN1, NEURL3,
PDCD11, C1orf56, PFKFB3, ADAT3, NECTIN4, TPM2, BRD4, RBM27, ZNF615, UBALD2, ELMO2, UTP14A, FAM168B, SNRNP48, ELOF1, RPLP2, PSME3, MRPL55, NACA, JMJD6, MRPS26, TPRG1L, PDE10A, NTPCR, ZP3,
OPA3, FYRD1, EPC1, RNF138, PCBP2, ZBTB35, TRAF1, HSPA1B, IRS1, U2AF2, PDAP1, MCRS1, MSX2, ZNF749, SDE2, ATG13, ATG4B, RBM39, MOGAT1, ZFAND4, RPL6, EXOSC5, RAB7A, PTX3, MRPS2,
PELO, PSMA5, MAP1LC3B, LRRC75A, HRAS, UBE2I, CIAO2B, CKB, PNRC1, AKT1S1, KIAA1217, COX4I1, C1orf122, ZNF428, POLR1E, CCDC137, MRGBP, CLPP, CNOT4, FOS, RNF5, LONP1, MAPKAPK3, NUDC, ATP6V1G1,
RPL3, ZNF207, SAE1, SAP18, TRIM8, ANO7, LRR1, POLR2J, TRIR, ZNF219, MAPK7, SCAMP3, PI4K2A, ZNF511-PRAP1, HSPA1L, ZNF689, HAX1, NBDY, ARHGDIA, RUNX1, PSMD2, NXF1, RPL5, MBD6, EEF1G,
KRT33B, NFYC, NOP2, UBE2K, MAL2, KLHL15, TKT, NME1, ZFP36L1, YWHAE, RORA, TAF1, SSR2, SESN2, PLIN2, MAP3K8, ZSWIM7, FAM222A, PPIH, GET3, CHMP1B, NUMA1, COX17, KCNH8, AMOTL2,
BTG3, BAD, KRT34, DESI2, FASN, RNF38, SPNS1, MIDN, OGFR, DEF8, ZFPM1, ADPRHL1, SNRPF, ACD, ELOB, IL11, UBL5, MEN1, CHMP7, B4GALT3, FAM177B, GRHL3, NUTF2, FOSL1, ZC2HC1C,
ZNF888, GPANK1, SLC25A45, TOMM40, ZNF317, RBM15, EIF1AD, UNCX, SLC25A33, TXNL4A, FGF18, RPS8, CGAS, SCN5A, SRRT, NFKBIE, MRPL51, RSL1D1, GNPDA1, KPNA2, CCDC124, RND1, ALKBH3, RAB4A, TAF8,
SIRT1, AIMP2, CDK5R1, SYNGR2, RBM38, MRPL54, SPHK2, BCL7C, ZSCAN2, ETV3, RELT, WFDC3, DEDD2, FASTKD5, TLCD3B, COPS7B, YTHDF2, KANK3, JDP2, MRPL43, JMY, TK1, RNFT1-DT, SLC35A4, ZNF79,
NECTIN1, CITED2, MYDGF, MAGI1, F12, KAT2A, DDX54, TNIP2, DCAF7, ITPA, UQCR10, EIF6, POLR1B, SPANXB1, RNF185, RNF4, ZNF10, VEGFA, SPINDOC, DAZAP2, NINJ1, GJB3, LDHA, FIZ1, ATP6V1E1,
SLC25A38, SETD5, FBXO10, REXO4, LAMTOR2, NDUFA3, SLC43A2, RUNDC1, PPP2CB, DPP8, ZKSCAN1, NDUFAF4, CHST10, JSRP1, DYNLRB1, KIF5B, DCAF13, MAPK8IP1, ARHGEF19, FAM53C, CYP1A1, PRKRIP1, PEX19, ANKH

Decreased expression (1127):
JTB, RRM2, FHL2, ZCCHC17, CYCS, CLPTM1L, KRT80, PDXK, MAGED1, TPM1, DHRS2, MYEOV, UBAP2L, DCBLD2, KRT75, FSTL1, NAP1L4, SERPINE1, MICALL1, GALE, EXOC3, TSPO, EIF3B, CDCA4, CSRP1,
TOMM5, SRSF3, FHOD1, MRPL20, CAPN2, SNX17, APOBEC3B, RBM4, MCM3, YBX1, CLIC1, CPSF4, TSPAN5, PDZD2, FBL, RBFOX2, PMM1, BABAM2, RPS27L, DDX17, CSE1L, HCFC1R1, HNRNPM, THY1, ECI2,
ANXA11, MPG, ID1, SKA2, SERPINH1, TGM2, USP5, UNC45A, CENPX, WASHC5, GSDMD, ADD1, CINP, NUDT2, SUN3, ADCY8, CIAO1, RANBP1, RRP36, CNOT11, APOLD1, CDKN3, RNPS1, FBXO9, MRPS9,
PSMB1, PTDSS1, MPRIP, ACTR1B, MRPL15, MYH9, RUVBL1, MANBAL, ANXA6, SERPINB6, CYB5B, AKT3, CDS2, RPS19BP1, ZNF655, LCMT1, GINS4, MYL6, CAP1, CRYAB, MIMS2, SF3B3, NKIRAS2, OLA1, WRNIP1,
XRN2, MOB1A, CDC25C, BOK, GXYLT1, SEPTIN2, VOPP1, WIPF1, CKAP4, KPNB1, PPP1CC, TMEM37, TMEM126A, LOXL1, OAZ1, STAT1, CCT5, CPA4, MED27, SYNGR3, UQCC2, TRPC4AP, SEPTIN11, COMTD1, RHOBTB3,
AHCYL1, PARK7, ARHGEF40, CRMP1, MAP2K5, REXO2, CDIPT, KTN1, CCDC3, PMEPA1, ATP5F1A, ATG12, MLST8, DEXI, ARMCX3, PIGU, SLC29A1, MED24, RAB31, GDPD5, PLOD1, METRNL, MFAP2, ECHDC1, CAPZA1,
LONP2, RXRB, COL16A1, SDK1, CCDC152, POLR1A, RFT1, WNT6, PCLAF, SLC12A7, BLMH, EDN2, CDCA8, TMSB4X, CDC6, CCDC9B, PRR11, VTA1, TCEAL8, ALDH9A1, FAF1, QTGAL, ASAP1, ICMT, CDKAL1,
DHCR24, RAB26, PIF1, RPL32, PTPRM, LMAN2L, P4HA2, PEF1, NDUFA7, PSMD1, KIAA2013, CNPY4, ACOT2, DIAPH1, SH3RF3, UBE2F, AMDHD2, PTPN21, SNAP29, MPV17, CDC16, DNPEP, CXCL14, MAGED4B, EFR3A,
CNFN, VPS26A, GNAS, COL8A1, TRIM16, RBBP7, TSG101, CCT2, NCAM1, BCAP31, ACOT1, B9D1, MRPL38, TECPR1, LIN37, AHNAK2, NOL9, FANCD2, DEGS1, SYTL1, SARS2, SLC1A5, KLHDC2, URM1, SYNGR1,
MT1E, MMP24, CTNNBIP1, SNRNP200, MICOS10, THEM6, ACSL3, PRKDC, CCS, ZNF512, MTOR, ATF6, ATXN10, RBFA, SDF2L1, FANCI, LRPAP1, STEAP3, PARVB, FAM219A, MSRB2, VAC14, AKR7A2, LRRN1, MTHFD1L,
S100A10, UBXN2A, DENND5A, PITPNB, PEX2, KIF3B, TUBB6, SLC7A11, N4BP1, UNC13D, BTBD10, MDFI, LOXL4, PEPD, BMS1, MRPS35, INTS4, EXOSC8, LMCD1, MUSK, MBLAC1, NDRG3, PLEKHG3, ATP5MC1, POC1A,
VPS4A, CHAMP1, MICAL2, TUBA4A, LRRC20, SIK3, MRPS25, NAE1, ERCC3, DYNC1H1, PPM1G, CCM2, VDAC2, SRP68, FAM229B, TBC1D5, PXMP4, HMGB3, DDAH2, CDC42EP3, NEURL1B, EPS8L2, KCNG1, MED19, P2RX4,
ZCCHC24, MTG1, WDR70, PCK2, DDTL, DYNLL1, WFS1, MAB21L4, LMBR1, APPBP2, UQCRC2, CDK14, NOTCH3, DYSF, FKBP3, STRA6, TRIM44, RXYLT1, PHF19, ACO1, NCF2, ST20-MTHFS, FLYWCH2, ZNF580, ASAP3,
ADORA2B, GDF11, CDC25B, PPP5C, IPO13, ARL3, ERC2, TXN2, NMRK1, TNS3, WNT5B, EEFSEC, RFNG, ANXA10, MARVELD1, LPCAT1, NISCH, HSPA5, SLC38A10, ZNF395, SYNPO, NASP, SUPT20H, SDF2, PRKCA,
ST13, XBP1, TBCD, DHTKD1, TUBG1, GCN1, KDM1A, PRPF38A, STAU2, DYM, NME3, ADGRG1, MGRN1, SCD, TAOK1, P4HTM, CARD16, MBOAT2, MRPL9, GRSF1, NCLN, RFC2, CLDN4, CDC42BPA, TMEM132A,
PLCE1, PFKP, FAHD2A, CBX2, PRR7, NREP, NUDT16L1, BMP5, BEX2, TRIM25, PAQR4, JOSD1, ATPAF1, UBE2D3, NAP1L1, CRY2, PPP3CA, DLGAP5, GNB2, JMJD7-PLA2G4B, FAM114A1, TGFBI, NUDCD3, PSRC1, MPST,
PHLDB1, ERBIN, RBP1, MPLKIP, SDC3, CMC1, ASPHD2, FAM3A, MYH10, TTC7A, SF3B2, VCL, TCF25, RNF166, NDUFB6, TCP11L1, POLR2B, EPHB2, METTL23, MN1, RHPN1, BCAR1, WNT11, GMPR2, OSBPL5,
CCNI, HNRNPUL1, RPL34, PKN2, EHBP1L1, VCP, LMNB2, FGD1, TMED10, UGP2, RBM19, STYXL1, GADD45B, PSMF1, PCBD2, MSL1, PLXNB1, FOXS1, PHC1, ASIC1, DPP9, PNPO, GLOD4, PATZ1, TPST2,
L1CAM, COL5A1, FES, UBE2L3, CRELD2, BMP4, HDGFL3, COG1, PRIM2, PSMG4, PINX1, TTF2, PSMC3IP, PRAME, AIFM1, ZFYVE26, EXT2, TWIST2, POLA2, AP4B1, CHCHD3, TRIOBP, DGKA, TPR, NTMT1,
ABLIM1, ADGRB2, RABL6, ARHGEF39, ALDH1B1, TBC1D1, ROGDI, TSR2, ST3GAL4, CWC27, SMAD5, SAMD4A, EIF2S2, STN1, COL4A2, ZNF691, KDELR3, MAVS, SBF1, NT5C3B, STK25, COG5, KIF20A, TSEN15, PSD3,
EIF4EBP2, HNRNPDL, MTHFD1, CKAP5, DUS1L, GINM1, MBD5, TSPAN9, PAXX, ZNF260, CAPRIN1, USP9X, DYNC1I2, SCO2, HUWE1, DPY19L1, DLGAP4, PPP2R1A, ALDH3A2, EFR3B, GXYLT2, TRMU, DBT, UBC, HEXA,
PCLO, DRC11, CMSS1, MYL2, TUBB4B, NPHP4, UBAC2, BMPR2, IMMP1L, TCF12, KCNK6, EMB, SORT1, MED14, CEBPZOS, HDAC5, MAPK6, PPHLN1, MTFR1L, TMEM63B, TRRAP, IDH2, SIK2, ACTG1, COQ6,
KANK2, SLC1A4, MMS19, NCKAP1, LPP, KCTD2, MTREX, CCDC85C, IFT122, COMMD3, MBTPS1, MCM8, STOML2, PARP12, ITGA3, GALNT10, SEC62, KRT18, AGPS, CHRNB1, RASSF7, USP13, TRIP12, FLNA, SLC25A20,
EME1, PRKAR1B, IDH1, INPP4A, RAB11FIP4, DIS3L, PFN2, TEF, TPGS1, RANGAP1, LRIG1, NFRKB, WDR41, LTBP3, TTYH2, PNRC2, TOP2A, FBXW2, GAREM2, CNN2, FAHD2B, POP5, SLC39A11, FBXO25, LDLRAD4,
RTL10, SCX, SHC1, MRPL57, MRPS6, AP2A2, TLN1, DYNC1LI2, ASXL1, ZNF346, SLC33A2, MPHOSPH9, C1orf216, SYNJ2BP-COX16, MED7, UTP11, HDAC7, UBE2V1, ODF2, VPS35L, LMNA, RRM1, NAGA, OSMR, PTPRF,
SPHK1, TOR1AIP2, PPP3CB, SUN2, MYBBP1A, VAMP7, PRPF31, POLR3GL, SND1, LAMA5, GGA3, DKC1, GRINA, TRIP6, PARD3, PDLIM3, UACA, GOT2, LOXL2, B3GAT3, DDX50, MKS1, CHD1L, DNMBP, BCAT1,
INF2, NES, BORCS8, NUDT18, SUGP2, PLCXD1, GATB, TSPAN3, PDGFRB, UBXN2B, ELP6, CIAPIN1, ANAPC5, CREBL2, NOL10, MFN2, TNRC18, KRT8, RTN3, VRK3, CHTF18, SLC2A11, GTF2IRD2B, C14orf119, LRRN2,
UQCC1, ARMH3, BRK1, TRIM6-TRIM34, MAGED4, CTDSPL, ARVCF, FAM20C, FAM110A, LPCAT4, ZNF83, ALPK2, SLC35E2B, DHRSX, ASTN2, CLU, PPP1R7, PEMT, ARPC3, BORCS7, LINC02762, GNS, ERFE, DIAPH3, AP3B1,
MVP, JPT1, ARFGAP2, PMVK, GPSM2, EPB41L5, KIAA0319L, AKR1A1, TPGS2, NUDT15, KIF20B, SMC5, GTF2F2, WLS, SLC67A1, SORD, WASF2, UBL4A, JARID2, UROS, SPATS2, HIKESHI, VPS53, NPLOC4, AP1B1,
RECK, ZHX3, SMIM8, ATP5IF1, PNMA2, NRDC, MTMR2, OXCT1, FDFT1, BIRC7, TSLIG3B, HNRNPK, SLC26A6, TIPE1, MRPS14, STARD8, ACSS2, KDM4B, OSBPL10, CHAF1B, ZNF875, GFM2, MYRF, IKBIP, FBXL16,
B3GLCT, SDHA, PLEK2, LRPPRC, ATIC, HADH, COX18, SV2A, ASL, AXL, MLPH, RAB11FIP1, SESN3, ECT2, RNF213, MSRB3, SGPL1, CHML, UMAD1, ZNF281, SWI5, SNX7, IFT38, NPRL3, TCTN3,
AGO3, TMEM69, RMI2, CCDC71, C22orf39, SMAD6, ATP1B3, FIBCD1, LTA4H, SPIDR, KNSTRN, PALLD, TMEM63A, CD47, PDXDC1, ZNF185, NLRP4, NUB1, MAP4, UQCRC1, PHGDH, NUBPL, TFRC, FADD, ORAI3,
TPT1, C15orf40, NDUFS1, LYRM1, NIT1, ACSF2, MRPS16, CS, FAM168A, MBOAT7, CTNND1, TNFRSF1A, PIK3IP1, DHX32, CRABP2, ARMCX2, NCOR1, HEMK1, KRIT1, PRKCZ, ITGAE, VPS41, PCYT2, MVK, UQCRQ,
FASTK, ABHD14B, KLC1, SCARA3, JPH3, ALOX5, AKTIP, PYGB, ZNF326, SUSD4, KIRREL1, RBFOX3, FUS, C1orf198, AMPH, REXO5, SPATA33, FADS2, GALNT14, APLP2, KRTAP2-3, ZNF133, BOLA3, CPNE2, ARHGAP5,
DDB2, SERGEF, RBMS3, HTRA2, FSD1, STRN4, DTX3L, IFT57, DNAJC11, VPS72, RNF34, RAB32, CLMB, SKP1, ADGRE5, COX14, LRIG3, CCDC34, SLC44A1, CDC40, NCOR2, PARVG, CHCHD1, BCAS3, MOV10,
CYS1, TMEM177, ALDH7A1, STUB1, APOO, IGF2R, TUBGCP5, SYT17, DIPK1B, UBIAD1, MOGS, RPN2, TTC1, BRICD5, DHX40, SPG7, AQP11, SH3PXD2B, CFDP1, SYNGAP1, LHFPL2, ATP11B, TCEAL2, SELENOO, CALR,
KDELR2, SACK1D, PARN, NSUN4, CD9, RAPGEF1, RHBDF2, NDUFAF8, LRRFIP2, INTS9, FICD, CDK5RAP2, TRIP13, SH3KBP1, ARFGAP3, SLC35F5, OCIAD1, AK1, GTPBP2, FAM81A, NAT9, RCAN3, CALM1, FANCC, CHKB,
SRSF2, UCK2, TTC38, SAMHD1, SAMD8, PARP14, EIF2B3, TMED5, ARL2, CUEDC1, VPS39, FAM162A, EPB41L2, EP400, TLK2, GPC4, FBXO17, KIFAP3, IFT27, MSH5, KLHL25, OSGEP, CELSR3, PXMP2, AP3D1,
XPO1, COQ9, ZHX2, NDUFV1, HNRNPH1, SEC24D, WNK1, BZW2, EHD2, PHETA1, NT5DC2, TCEANC2, TMEM80, RRBP1, PER3, TCF7L2, RNF144A, EMC1, REX1BD, EDN1, PFKM, IFI27L1, PITPNM1, ACLY, CAMK1D,
HIF1A, EFHD2, CA12, NDUFA9, ERLEC1, APBB2, KIFC1, THOC5, NOC3L, RAD51C, MED9, MYOM2, ANAPC7, PTPRU, SFXN2, MACF1, NEMP2, EML4, NLRP2B, IL10RB, RDX, SMARCD3, SNX24, LSM6, STK39,
ANXA3, HP1BP3, CCT7, SLC41A1, TDRKH, TRAF3IP2, XPNPEP1, TRIM3, EEF1A2, VPS45, SEL1L3, AGK, PLXNA3, DCBLD1, SERBP1, COL4A1, CLNS1A, SDC1, JAZF1, MXD3, TMSB15C, RAB3B, PRKD2, SUGCT, SPIN3,
SEC24C, PI4KB, CLSPN, SSH3, FRMD6, TMEM263, NRAS, STRBP, PRKAR2A, ANO8, KIF9, REEP6, CALCOCO2, STAT2, SNAP23, ZNF579, HINT2, ARFGEF3, DCAF16, APEX1, MTDH, RBM3, SPTB, ZMYM3, CPT2,
TIMM9, MYBL2, EIF4A2, LRRC42, FAM111A, DSN1, TNS1, RNF141, MAT2A, DNMT1, ADAM9, PDLIM7, DBNL, CMC4, CTIF, STIM1, SMARCA1, WDR1, GALNT17, GPC6, PXDN, ZC3HAV1, HSD17B8, C21orf58, GNPTAB,
KIAA0232, SHFL, PHF10, TANGO6, SEPTIN8, ACBD4, MAPK9, RASSF4, TCTA, ATXN2, AFDN, GPKOW, GFPT1, KLHDC4, SCFD2, SNX2, TGFB2, DENND1A, EBI3, PBK, ABAT, TCF19, DEMA1, GPR162, MYCBP2,
RRAS2, ANP32A, TAF9, CUL3, OIP5, CLSTN1, HTR1D, TMCC1, NEK6, TIMM8B, RWDD2B, ZDHHC18, PLAT, SSBP2, TMEM92, FYCO1, IRGQ, DNASE1L2, FOXK2, MOXD1, FAM171A1, ETHE1, RAD18, SENP2, PLEKHA8,
ARPIN-AP3S2, ZXDC

Gene list: AB-21-VE32_10uM
Dose=10uM, Nvs-SM2, Splicing modulator targeting RNU1-4, SNRPC, RNU1-3, RNU1-2, RNU1-1 (Novartis, 136598218)
Link: https://pubchem.ncbi.nlm.nih.gov/compound/136598218
